Gene list: BRD-K69840642_HDAC6 inhibitor ISOX_A375_6.0_h_10.0_um
Species: Homo sapiens
Database: Harmonizome dataset LINCS L1000 CMAP Signatures of Differentially Expressed Genes for Small Molecules
Set type: small molecule perturbation
Association: gene-small molecule associations by differential expression of gene following small molecule perturbation
Measurement: gene expression by L1000 assay

Increased expression (163):
GPD1L, TNNT1, RCAN1, SIGIRR, DCN, ISG15, PLCB3, SYNGR2, S100P, ADRB2, DAB2, WIPI1, WDTC1, IDH1, CORO1A, CYLD, RUBCNL, ANKRD46, SEMA3A, PALLD, PTGDS, MYO6, NIT1, GNAI2, DNAJB1,
PADI2, 1060P11.3, C1QA, LRCH4, CREG1, MTUS1, EPHX1, MPC2, CEACAM6, RTN2, AGTPBP1, FYB1, NHERF1, IMPA2, STOM, IER5, CLC, EFHD1, PCYOX1L, BLCAP, CEACAM5, AAMDC, NEU1, ALAS1, CALM1,
NDRG1, PBXIP1, SCPEP1, CD55, TIAM1, MX1, SH3GLB2, CHI3L1, ARHGEF18, GOLGA7, BZW2, G6PD, P4HA2, KCTD5, PLA2G15, HGF, FDFT1, C1QB, RGS10, ROGDI, PAPSS2, PCDH9, ITM2A, GADD45B, CITED2,
RABAC1, NPRL2, DYRK3, VAMP1, PTPN1, ARHGDIB, MAOB, CDKN1C, CSRP1, STAB1, LBH, IDI1, ASMTL, SRGN, TIMP3, YPEL5, FADS3, FAM107A, MPC1, IFI6, TBXA2R, ANXA6, ADGRF5, TYROBP, F11R,
STK17A, TUBB2A, CETN2, CX3CR1, SLC9A6, RAD9A, ATP1B1, GLRX, FOXO4, MAP1LC3B, PRKCD, LAPTM5, CYFIP2, PHKG2, WFS1, MARCHF2, VCL, CCND3, TUBA1A, GSDMB, CAP1, ALDOC, MVP, FBXO3, HSDL2,
CD52, DHCR7, RBP1, RHOB, NOSIP, SLC46A3, HECA, NFIL3, IGFBP5, LIPA, CYB5R1, MT1X, GALNT10, GABARAPL2, MSRB1, ZFP36, EZR, MGST3, TUFT1, S100A14, PEG10, RTN3, RGS2, CLPTM1, CSF1R,
SGK1, ETHE1, DSTN, ARL6IP5, IFIT1, MSMO1, GSN, ARHGAP29, ALOX5AP, IFI44L, ITM2C, VAT1, GRHPR

Decreased expression (82):
ATF1, PAXIP1, LAMC1, HMGA2, SUMO3, KEAP1, AURKA, KIF18B, SNRPE, NBN, NMT1, SERPINB2, LRRC41, LOX, LANCL2, EXOSC4, NETO2, OBSL1, SLC7A11, DKK1, HNRNPA3, VCAN, IGFBP6, GPX2, MCTP1,
AKAP8, NSMAF, COL6A2, RAB11FIP2, KYNU, ING3, IGFBP7, BEX1, ZMYND11, CCND1, GAS2, PARVB, TIMM13, DCTD, ATF5, MOK, ECPAS, SLC16A1, EREG, GSTO1, UBE2E3, TNFAIP6, AKR1C3, PTPN12, S100A2,
ALDH3A1, PIR, MAPK6, RPL38, EMG1, STC2, MAFF, SLC7A1, GATAD1, TFDP1, FKBP11, GABPB1, TWIST1, USP22, NUP50, FOSL1, TMF1, IRS2, IRAK1, ALDH5A1, CYREN, MECOM, MICALL1, SYNCRIP, EIF4B,
PHLDA1, RPS11, SUV39H1, GSAP, COL6A1, TLCD3A, SEPHS1
